MRNIP
Homo sapiens, CM4AI KOLF21J CRISPRi Gene Perturbation Atlas, Harmonizome

Up-regulated genes (260):
A1CF, ABCA4, ABCB1, ABCC2, ACE2, ACKR2, ACSS1, ACTA2, ACTG2, ADGRF4, ADPRH, ADRA2A, AGR2, AKR7L, ALDH3B1, ANGPTL6, ANXA1, APH1A, APOBEC4, APOL6, ARG1, ARHGAP11A, ARHGEF37, ASB15, ATOSA,
ATP10B, ATP13A5, BCL2L10, BHLHA9, BPGM, BPIFB1, BSDC1, BUD31, C10orf53, C19orf84, C7orf33, C8orf74, C9orf85, CABP4, CACNG3, CALCA, CALHM3, CAPN14, CASQ2, CCDC121, CCDC183, CCDC9B, CD177, CD19, CD200R1,
CD6, CD68, CDCA3, CEBPD, CEP295NL, CEP43, CFAP141, CFAP157, CFAP65, CHAD, CHRD, CHST5, CLCN1, CLDN24, CLGN, CNDP1, CNTF, CNTN2, CNTNAP1, CNTROB, COL22A1, COX6B2, COXFA4, CPA2, CPB2,
CPED1, CSAG2, DIO3, DMRTA1, DNTT, DPPA3, DRICH1, DYNC1LI2, EEF1E1, EID2, EPX, EVI2B, EYA4, FCER1G, FIMP1, FOSB, FOXH1, GABRA1, GAL3ST4, GALNT4, GBP4, GFAP, GFRAL, GLRX, GNLY,
GOLGA2, GP5, GPAM, GPR78, GTSF1, GUCY1A1, HLA-DMB, HRH4, HSD17B3, HSD17B8, HTR3C, IL23A, IL4I1, INHBA, ITGA10, ITGB3, ITGB7, KIF18A, KLF2, KLHL6, KRTAP13-4, KY, LAPTM4B, LCN15, LDLRAD4,
LHX2, LHX5, LIX1, LMO2, LMOD3, LMX1B, LOC122539214, LRRC3, LRRC61, LY6G5C, LY6L, MAP3K19, MAX, MEIS2, MEPE, MERTK, MESP1, METTL25B, MMGT1, MRC1, MRPL28, MTG1, MYL5, MYOF, NAA60,
NCK2, NINJ1, NOB1, NPM1, NUDCD2, NUTM2A, NXT1, OCM, OLFM3, OLFM4, OR2A5, OR2F1, OR51Q1, PABPC4L, PAX5, PAX7, PCDHGA3, PCDHGA8, PDCL2, PDE1B, PDGFB, PGBD4, PIP4P2, PIRT, PLAAT4,
PLGLB2, PNMA8B, POGLUT1, POP4, POPDC1, POTEI, POU5F1, PPP2R5B, PRDX6, PRPS2, PRPSAP2, PTGER1, PUM1, RAB8A, RBM20, REEP1, REEP6, REN, RNF220, ROBO4, RPL30, RPL3L, RPL5, RPS27L, RPS3,
RTRAF, RXFP2, SEMA3G, SERINC4, SFRP5, SGCZ, SH3BGRL3, SLC22A8, SLC26A8, SLC52A1, SLC6A18, SLITRK5, SMPD1, SNAPIN, SOWAHD, SPNS2, SPOCD1, SRL, ST8SIA4, SVEP1, SYT9, TACR2, TAS1R1, TBX15, TBXA2R,
TCAP, TCTN3, TENT5D, TMED6, TMEM213, TMEM238L, TMEM35B, TMOD4, TMPRSS12, TMPRSS13, TMSB4X, TNFRSF13B, TNFRSF18, TNFRSF25, TPPP2, TPTE2, TPX2, TRIM17, TTC21A, TTC29, TTC36, TTLL4, UBL3, VWC2L, WFDC1,
WFDC8, WNT5A, XCL1, XPNPEP2, ZAN, ZCCHC7, ZDHHC13, ZFAND2B, ZNF285, ZNF582
